Organism: Homo sapiens
Source: Harmonizome dataset CMAP Signatures of Differentially Expressed Genes for Small Molecules
Set type: small molecule perturbation
Association: gene-small molecule associations by differential expression of gene following small molecule perturbation
Measurement: gene expression by microarray

Increased expression (99):
ABCB9, ACRV1, ACSM5, ADAP2, AFDN, ALPK1, ARC, ARHGAP22, ARTN, BCAM, BTG2, C1orf21, C8B, CACNB1, CACNG1, CAMTA1, CASP1, CCDC198, CD6, CDKAL1, CDKL1, CEACAM7, CNTNAP2, COL17A1, CPT1A,
CRH, CYP4F11, CYSLTR1, DCLK2, DMWD, DOHH, DOK4, EGLN3, EXOSC1, FAM174B, FGL1, FLT4, FRMPD1, GPLD1, GPM6B, HNRNPD, HSD3B2, HTR1B, IL37, ING2, ITIH3, JAK3, KCNS1, KLHL22, KYNU,
LBP, LMOD1, MAP2K7, MAPK4, MRC2, MYRIP, NEUROD1, NOS1AP, NRP2, NTF3, OMD, OR2F1, PAX1, PAX8, PDE4D, PDE4DIP, PKD1, PLEKHS1, POLDIP3, PPIL2, PRB1, PSG11, PTGER3, PTPN1, RBBP9,
RBFOX1, RGS9, RPL10L, RYR2, SATB2, SEMG2, SLAMF7, SORBS2, SPEF1, SPON1, SPRR1A, SPTLC3, SUSD5, SYDE1, SYT12, TASL, TBX6, TCL6, TLR4, TTC38, UNC13A, UPK2, UPK3B, VPS13A

Decreased expression (100):
- FAM50B (family with sequence similarity 50 member B)
- GLT8D2 (glycosyltransferase 8 domain containing 2)
- SCYL2 (SCY1 like pseudokinase 2)
- EXOC5 (exocyst complex component 5)
- BPNT2 (3'(2'), 5'-bisphosphate nucleotidase 2)
- SGPP1 (sphingosine-1-phosphate phosphatase 1)
- FZD3 (frizzled class receptor 3)
- ZNF770 (zinc finger protein 770)
- PSAT1 (phosphoserine aminotransferase 1)
- PBK (PDZ binding kinase)
- GDE1 (glycerophosphodiester phosphodiesterase 1)
- AGPAT5 (1-acylglycerol-3-phosphate O-acyltransferase 5)
- RCBTB2 (RCC1 and BTB domain containing protein 2)
- BAG2 (BAG cochaperone 2)
- ZNF134 (zinc finger protein 134)
- OVGP1 (oviductal glycoprotein 1)
- SLC35A5 (solute carrier family 35 member A5)
- GET1 (guided entry of tail-anchored proteins factor 1)
- CD46 (CD46 molecule)
- PLA2G4A (phospholipase A2 group IVA)
- SCAF8 (SR-related CTD associated factor 8)
- FER (FER tyrosine kinase)
- SEC24B (SEC24 homolog B, COPII component)
- LMBRD1 (LMBR1 domain containing 1)
- E2F8 (E2F transcription factor 8)
- MAP3K2 (mitogen-activated protein kinase kinase kinase 2)
- TMEM230 (transmembrane protein 230)
- PGM3 (phosphoglucomutase 3)
- EIF2AK3 (eukaryotic translation initiation factor 2 alpha kinase 3)
- GPALPP1 (GPALPP motifs containing 1)
- OSGEPL1 (O-sialoglycoprotein endopeptidase like 1)
- DBR1 (debranching RNA lariats 1)
- KCTD9 (potassium channel tetramerization domain containing 9)
- NMD3 (NMD3 ribosome export adaptor)
- TMOD3 (tropomodulin 3)
- PDGFRL (platelet derived growth factor receptor like)
- MAGEA6 (MAGE family member A6)
- MAGOH (mago homolog, exon junction complex subunit)
- GABPA (GA binding protein transcription factor subunit alpha)
- GOLGA8B (golgin A8 family member B)
- NAE1 (NEDD8 activating enzyme E1 subunit 1)
- DNAJA2 (DnaJ heat shock protein family (Hsp40) member A2)
- GCLM (glutamate-cysteine ligase modifier subunit)
- COMMD8 (COMM domain containing 8)
- NRBF2 (nuclear receptor binding factor 2)
- SERINC5 (serine incorporator 5)
- ATF1 (activating transcription factor 1)
- SGMS1 (sphingomyelin synthase 1)
- MAGEF1 (MAGE family member F1)
- PGCKA1 (PDCD10 and GCKIII kinases associated 1)
- ACTR8 (actin related protein 8)
- AUH (AU RNA binding methylglutaconyl-CoA hydratase)
- DYNC1I1 (dynein cytoplasmic 1 intermediate chain 1)
- ACTR6 (actin related protein 6)
- CASP8AP2 (caspase 8 associated protein 2)
- JMJD1C (jumonji domain containing 1C)
- FASTKD5 (FASTK mitochondrial RNA regulator 5)
- ARID4A (AT-rich interaction domain 4A)
- SLC2A10 (solute carrier family 2 member 10)
- ZNF280D (zinc finger protein 280D)
- GTF2I (general transcription factor IIi)
- TGDS (TDP-glucose 4,6-dehydratase)
- HSPA4L (heat shock protein family A (Hsp70) member 4 like)
- PGGT1B (protein geranylgeranyltransferase type I subunit beta)
- IFI6 (interferon alpha inducible protein 6)
- AIDA (axin interactor, dorsalization associated)
- DYNC2H1 (dynein cytoplasmic 2 heavy chain 1)
- OARD1 (O-acyl-ADP-ribose deacylase 1)
- FGF13 (fibroblast growth factor 13)
- OSBPL11 (oxysterol binding protein like 11)
- TRMT11 (tRNA methyltransferase 11)
- RSL24D1 (ribosomal L24 domain containing 1)
- PRKRA (protein activator of interferon induced protein kinase EIF2AK2)
- ADPRM (ADP-ribose/CDP-alcohol diphosphatase, manganese dependent)
- BOLA1 (bolA family member 1)
- USP6NL (USP6 N-terminal like)
- SLBP (stem-loop histone mRNA binding protein)
- OXR1 (oxidation resistance 1)
- MANEA (mannosidase endo-alpha)
- KDM3A (lysine demethylase 3A)
- SCRN3 (secernin 3)
- ZNF227 (zinc finger protein 227)
- HNRNPF (heterogeneous nuclear ribonucleoprotein F)
- TMEM242 (transmembrane protein 242)
- MCTP1 (multiple C2 and transmembrane domain containing 1)
- ZW10 (zw10 kinetochore protein)
- RNF121 (ring finger protein 121)
- RRN3 (RNA polymerase I transcription factor RRN3)
- GJC1 (gap junction protein gamma 1)
- KMT5A (lysine methyltransferase 5A)
- EML4 (EMAP like 4)
- PALMD (palmdelphin)
- ADNP (activity dependent neuroprotector homeobox)
- MBTPS2 (membrane bound transcription factor peptidase, site 2)
- ZNF350 (zinc finger protein 350)
- RIT1 (Ras like without CAAX 1)
- TAF1A (TATA-box binding protein associated factor, RNA polymerase I subunit A)
- SELENOT (selenoprotein T)
- LMAN1 (lectin, mannose binding 1)
- ANKFY1 (ankyrin repeat and FYVE domain containing 1)

Gene list: sulpiride-4566
